Organism: Homo sapiens
Source: Harmonizome dataset LINCS L1000 CMAP Signatures of Differentially Expressed Genes for Small Molecules
Set type: small molecule perturbation
Association: gene-small molecule associations by differential expression of gene following small molecule perturbation
Measurement: gene expression by L1000 assay

Increased expression (149):
- 1060P11.3
- ABCC4 (ATP binding cassette subfamily C member 4 (PEL blood group))
- ABI1 (abl interactor 1)
- ABL1 (ABL proto-oncogene 1, non-receptor tyrosine kinase)
- ACP3 (acid phosphatase 3)
- ADGRE5 (adhesion G protein-coupled receptor E5)
- ADI1 (acireductone dioxygenase 1)
- AHSA1 (activator of HSP90 ATPase activity 1)
- ANXA11 (annexin A11)
- AQP9 (aquaporin 9)
- ARL6IP5 (ARF like GTPase 6 interacting protein 5)
- ATP1B1 (ATPase Na+/K+ transporting subunit beta 1)
- ATP2B1 (ATPase plasma membrane Ca2+ transporting 1)
- BAG3 (BAG cochaperone 3)
- BBX (BBX high mobility group box domain containing)
- BCL2A1 (BCL2 related protein A1)
- BNIP3L (BCL2 interacting protein 3 like)
- BTK (Bruton tyrosine kinase)
- C1orf115 (chromosome 1 open reading frame 115)
- C1orf54 (chromosome 1 open reading frame 54)
- CA1 (carbonic anhydrase 1)
- CCL2 (C-C motif chemokine ligand 2)
- CCL5 (C-C motif chemokine ligand 5)
- CD59 (CD59 molecule (CD59 blood group))
- CD74 (CD74 molecule)
- CFTR (CF transmembrane conductance regulator)
- CHN1 (chimerin 1)
- CLDN8 (claudin 8)
- CLSTN1 (calsyntenin 1)
- COL4A5 (collagen type IV alpha 5 chain)
- COQ8A (coenzyme Q8A)
- CSF2RB (colony stimulating factor 2 receptor subunit beta)
- CSRP2 (cysteine and glycine rich protein 2)
- CYTH1 (cytohesin 1)
- DAB2 (DAB adaptor protein 2)
- DUSP14 (dual specificity phosphatase 14)
- DUSP22 (dual specificity phosphatase 22)
- ECM1 (extracellular matrix protein 1)
- ELF4 (E74 like ETS transcription factor 4)
- ERP44 (endoplasmic reticulum protein 44)
- EZR (ezrin)
- FABP4 (fatty acid binding protein 4)
- FBXO11 (F-box protein 11)
- FNBP1 (formin binding protein 1)
- FOLR1 (folate receptor alpha)
- FOXJ3 (forkhead box J3)
- FSTL1 (follistatin like 1)
- FXR1 (FMR1 autosomal homolog 1)
- FZD7 (frizzled class receptor 7)
- GLG1 (golgi glycoprotein 1)
- GLUL (glutamate-ammonia ligase)
- GYPC (glycophorin C (Gerbich blood group))
- H2AC25 (H2A clustered histone 25)
- H2BC21 (H2B clustered histone 21)
- HBB (hemoglobin subunit beta)
- HBD (hemoglobin subunit delta)
- HECA (HECA ribonucleoprotein granule regulator)
- HLA-DQA1 (major histocompatibility complex, class II, DQ alpha 1)
- HOXB2 (homeobox B2)
- HSD17B6 (hydroxysteroid 17-beta dehydrogenase 6)
- HSPA1A (heat shock protein family A (Hsp70) member 1A)
- HSPA2 (heat shock protein family A (Hsp70) member 2)
- HSPB1 (heat shock protein family B (small) member 1)
- HSPH1 (heat shock protein family H (Hsp110) member 1)
- IDS (iduronate 2-sulfatase)
- IFI27 (interferon alpha inducible protein 27)
- IGFBP2 (insulin like growth factor binding protein 2)
- IL1R2 (interleukin 1 receptor type 2)
- IL7R (interleukin 7 receptor)
- KLHL24 (kelch like family member 24)
- KRT4 (keratin 4)
- KRT5 (keratin 5)
- KRT6A (keratin 6A)
- LAPTM5 (lysosomal protein transmembrane 5)
- LCN2 (lipocalin 2)
- LCP1 (lymphocyte cytosolic protein 1)
- LEF1 (lymphoid enhancer binding factor 1)
- LIMS1 (LIM zinc finger domain containing 1)
- LITAF (lipopolysaccharide induced TNF factor)
- LTF (lactotransferrin)
- LY6D (lymphocyte antigen 6 family member D)
- LYZ (lysozyme)
- MKNK2 (MAPK interacting serine/threonine kinase 2)
- MKRN1 (makorin ring finger protein 1)
- MME (membrane metalloendopeptidase)
- MMP12 (matrix metallopeptidase 12)
- MMP7 (matrix metallopeptidase 7)
- MMP9 (matrix metallopeptidase 9)
- MNAT1 (MNAT1 component of CDK activating kinase)
- MSMB (microseminoprotein beta)
- MXD4 (MAX dimerization protein 4)
- MYO10 (myosin X)
- MYO5A (myosin VA)
- NCOA3 (nuclear receptor coactivator 3)
- NEAT1 (nuclear paraspeckle assembly transcript 1)
- NFAT5 (nuclear factor of activated T cells 5)
- NIBAN1 (niban apoptosis regulator 1)
- NPIPB3 (nuclear pore complex interacting protein family member B3)
- NRIP3 (nuclear receptor interacting protein 3)
- OSBPL2 (oxysterol binding protein like 2)
- OXTR (oxytocin receptor)
- P4HA1 (prolyl 4-hydroxylase subunit alpha 1)
- P4HA2 (prolyl 4-hydroxylase subunit alpha 2)
- PDCD4 (programmed cell death 4)
- PDLIM1 (PDZ and LIM domain 1)
- PI3 (peptidase inhibitor 3)
- PLTP (phospholipid transfer protein)
- PPBP (pro-platelet basic protein)
- PRAME (PRAME nuclear receptor transcriptional regulator)
- PRDX6 (peroxiredoxin 6)
- PTGDS (prostaglandin D2 synthase)
- RAPGEF2 (Rap guanine nucleotide exchange factor 2)
- RARRES1 (retinoic acid receptor responder 1)
- RHOH (ras homolog family member H)
- RUNX3 (RUNX family transcription factor 3)
- RYBP (RING1 and YY1 binding protein)
- S100A8 (S100 calcium binding protein A8)
- S100A9 (S100 calcium binding protein A9)
- SARAF (store-operated calcium entry associated regulatory factor)
- SCUBE2 (signal peptide, CUB domain and EGF like domain containing 2)
- SDCBP (syndecan binding protein)
- SELENBP1 (selenium binding protein 1)
- SELENOP (selenoprotein P)
- SEMA3C (semaphorin 3C)
- SEMA4C (semaphorin 4C)
- SERINC5 (serine incorporator 5)
- SERPINA3 (serpin family A member 3)
- SLC12A2 (solute carrier family 12 member 2)
- SLC25A36 (solute carrier family 25 member 36)
- SLC4A1 (solute carrier family 4 member 1 (Diego blood group))
- SPEN (spen family transcriptional repressor)
- SQOR (sulfide quinone oxidoreductase)
- STAB1 (stabilin 1)
- TACC1 (transforming acidic coiled-coil containing protein 1)
- TBC1D4 (TBC1 domain family member 4)
- TMPRSS2 (transmembrane serine protease 2)
- TRAF5 (TNF receptor associated factor 5)
- TRIM38 (tripartite motif containing 38)
- TXNIP (thioredoxin interacting protein)
- UBXN7 (UBX domain protein 7)
- UGCG (UDP-glucose ceramide glucosyltransferase)
- UGT2B15 (UDP glucuronosyltransferase family 2 member B15)
- USP7 (ubiquitin specific peptidase 7)
- VAV3 (vav guanine nucleotide exchange factor 3)
- VOPP1 (VOPP1 WW domain binding protein)
- XIST (X inactive specific transcript)
- YPEL5 (yippee like 5)
- ZDHHC7 (zDHHC palmitoyltransferase 7)
- ZNF395 (zinc finger protein 395)

Decreased expression (180):
LUM, SULF1, F3, STRA13, BAZ1A, GALE, ANKRD10, CADM1, ADGRG2, TP53I3, AURKB, ASPH, KCNJ16, MRPL57, POLR2L, LOC100505650, DCN, TLCD3A, DUSP5, MAP7, GIMAP6, CSTA, POSTN, NME1, CCND2,
ASPN, SLC37A4, DPYSL3, ID1, SLC25A11, OXLD1, NHP2, PLS3, RBPMS, SPTSSA, TIMM8B, TRIP13, MRPS33, ANXA3, AHR, CHRDL1, CD44, SEPHS1, PIGF, PEG3, ANXA1, AGT, PNP, S100P, INHBA,
GRB7, DUSP6, DDX21, MET, SERPINE1, TAGLN, COL10A1, MEF2C, VCAN, TM4SF1, THTPA, MSRB1, CD24, AK2, FAM216A, ERGIC2, KRT19, SOX4, ENPP1, GATM, SERPINA1, IGFBP7, CCN1, FXYD3, POLR1G,
PEX10, CXCL12, IFI44L, ZNF593, IPO4, BGN, TRAPPC4, MPZL2, KRT7, CX3CR1, PLN, SERPINB2, DESI1, SDC1, ZFPM2, FOXM1, COL11A1, MFAP5, ASCC3, UBE3C, EDNRA, PREB, IER3, NREP, COMP,
DDX17, ADIRF, LDOC1, PTP4A1, IFRD2, AMDHD2, BEX1, TYMP, TAF10, MSLN, FRZB, THBS2, DYNLT1, PCMT1, S100A6, ATP5MC1, CYCS, MAB21L2, PPP2R3C, ID3, MRPL12, ORMDL2, RXYLT1, GPX1, AK1,
MRPS12, UBE2S, KRT8, DPH2, SLC38A1, POP5, SIGMAR1, KRT18, ABLIM1, NDUFAF3, C11orf71, NFIB, HOPX, TSPAN4, UBE2A, MAN1A1, ACD, TFPI2, ASL, CHST2, BHLHE41, RNF128, EMG1, MAPK13, JPT1,
IGLJ3, ZDHHC6, LAMB1, TNFRSF12A, PTMA, SLC25A15, ANK3, EIF5, RNASEH2A, HNMT, RBKS, DNPH1, COA4, PAFAH1B3, SERPINE2, SCAND1, ICAM1, ARHGDIA, TNIK, ENO1, PPP1R14B, HNRNPAB, SRM, MEA1, DACH1,
TYMS, IGHM, SFRP4, ZWINT, MGP

Gene list: BRD-A19500257_geldanamycin_HEPG2_24_h_1.11_um
